# BRD-K73808079

Organism: Homo sapiens
Source: Harmonizome dataset LINCS L1000 CMAP Chemical Perturbation Consensus Signatures
Set type: small molecule perturbation
Association: gene-small molecule associations by differential expression of gene following small molecule perturbation
Measurement: gene expression by L1000 assay

Increased expression (284):
RND2, ZDHHC8BP, PTPRF, NONO, GGA2, CD44, AGFG2, KCNIP1, DNASE2B, ZNF331, PTGES3, CNGA3, AICDA, SNX13, ARNT2, TNFAIP1, ZNF204P, MAP3K7CL, BTNL2, SMR3B, ANKH, HAPLN1, PHKA1, ACD, SEC14L1P1,
VEGFA, UNC119B, TAS2R7, RABEP1, PDE11A, ZNF471, RPL41, RPL23A, UFC1, SLC22A3, CWC25, CDK5RAP3, HLCS, XRCC6, STX4, CSNK1D, CRYBA1, AFAP1, ANGPT2, FZD3, OAZ3, ATF4, CAMSAP2, NFATC2IP, FAT1,
HBE1, P2RY1, CRYBA2, ZNF177, MIR9-1HG, H2BC5, PGGHG, KLHDC8A, ATP1B2, PLP2, ITGA5, HEXA-AS1, TCP10L3, CFAP44, ASIC3, TFRC, MGAT4C, ZFP2, KRT32, KCNV2, CACNA1C, JOSD1, MORF4L2, GNA14, SH2D3A,
C22orf46P, ASTN2, MAU2, ADAMTS20, TGFB2, HNRNPA2B1, POLR3E, KCNMA1, CA5BP1, NIPAL3, SLC26A4, BRINP3, TAF7L, PLA2G5, PEX11A, MTRF1L, B3GALT1, TMEM147-AS1, PLS3, HCRTR1, DDX3X, YBX1, YJU2B, TPTE, ZNF112,
BCLAF1, OLR1, CYP2C19, TESK1, CDY1, SMR3A, TP53AIP1, ZNF407, TCIRG1, PTPRK, OR7A10, KLHL12, FKBP4, HTR7P1, RPS23, UBE3C, PRR14, GRIA1, SNRNP200, PDC, SETMAR, TUBG2, MUSK, CIAO3, PDE8B,
UGGT1, IQGAP1, HTN1, SIN3B, PON3, IGSF3, TLE3, SMG7-AS1, SYBU, DENND2B, ZNF214, HMGN5, PSG3, HMBOX1, SLC7A5, CYP4B1, HAUS6, IGFBP3, RPL37A, ZNF571, IL10, ZNF614, ODAM, RPS18, GATA4,
NUP62CL, ZNF107, TSN, CRTC3, CELSR3, CADM4, RBM4, KCNN3, NEBL, IFNA2, CRKL, GNMT, DLX4, HOXB13, ST6GALNAC4, TBX1, POLDIP3, CRYBG2, ZFX, TACR2, PTPRJ, ZNF669, ZNF235, METTL16, TSHR,
RPS6KA6, MYO7B, DIRAS3, ADAM22, NUPR1, CDH13, SLC1A2, PURG, HNF4G, CFTR, SNHG14, MATCAP2, LPO, CALCOCO2, NR2C2, BMP1, MARCKSL1, RPGRIP1L, ZNF749, SEMG1, LRAT, ZNF83, LAMB4, FCGR1A, RANBP2,
TNFSF15, RPL10, HSD17B6, TCP11L1, ORC2, LRRC31, EIF2S3, ST13, LMBR1L, OR3A1, KRT76, TDRD1, EIF4G2, DMD, SIDT1, PDK4, LINC01278, CFL1, GPD2, AQP3, DMRT1, SGCG, SSTR2, ANG, CNBP,
ZNF480, PTPN11, TRPM6, HOXB9, ESM1, TMPRSS2, PHLPP2, LPAR2, PDE6H, PIP5K1A, INSIG2, ALDH5A1, CCDC93, PHEX, ACOT11, PCBP2, RCAN3, SPEG, CST5, SPMAP2, CHRND, EDDM3B, ELOVL4, PGK1, ZNF573,
RNH1, ST3GAL1, SLC29A1, LMO1, ZFP37, PDCD4, TULP2, ADGRB2, SCAPER, BPY2, GNG4, CRCP, KDM1A, COL11A2, LHFPL2, KMT5A, ABCC8, TKTL1, AMBN, ACACA, PRPF39, CDK2, DAP3, LIMCH1, IL2,
DHFRP3, DGKA, EFNA3, RPS4X, SNX29P2, PIM1, DENND2A, TAGLN2, OXTR

Decreased expression (235):
RPS27A, FMO1, NPHS2, RPS3A, RPS21, C11orf21, MEOX1, RPS15A, ATF5, MSRA, XPNPEP2, MADCAM1, NRIP2, OGDHL, TPM1, KYAT3, SLC22A6, IL16, CCN3, NPY5R, PTH1R, TYRP1, TFPI, NAT8B, P2RY14,
NDUFA1, CLEC4A, GUCY1A1, GAREM1, DEFB1, SLCO4C1, VRK1, GCA, ATOX1, PTGER4, GBA3, PSTPIP1, RPS29, RGL1, REN, GUCY1B1, TNFSF4, EGFL6, NDN, LMO2, KCNJ15, HBBP1, TMEM176B, USP14, CBFA2T3,
CNDP2, DNM3, EPHA4, CLDN16, GLYAT, F2RL1, ITGA4, SLC66A2, NPAT, UBE2D2, RPL37, GCNT1, PTPRD, PHYHIP, MNDA, CXCR2, COMMD8, HTR2B, SLC12A1, PTGS1, MYO16, ISLR, BEST1, KCNIP2, PIK3CG,
RBM19, SLC35D2, PAX2, VDAC1, IGF1, MFHAS1, DYNLRB1, BHMT2, ATP5MJ, THYN1, FAT4, HSD17B11, SCAND1, LDAH, SFRP1, AMPH, FBXL4, BTN2A3P, RGS9, GPR20, CH25H, LAMC2, FBLN5, PPP2R2A, UTP11,
SATB2, ARHGAP24, FRMD4B, BARD1, KLRK1, AFF2, SLFN12, ATP7B, TMEM176A, EXTL2, SLC13A1, CXCL6, PHC2, PENK, DYNLL1, MICU2, TNFAIP8, CD1C, SPON2, TRAPPC6A, RECQL, TRIM48, AIF1, RAB32, RPS14,
ABCC4, PLEKHA4, SRI, ADGRE3, ZWINT, CCDC25, MYCL, ASRGL1, CCDC69, LST1, TMBIM4, CIAPIN1, PLGRKT, RHO, MRAP, RPS6KA5, FCER1A, CHIA, GEMIN6, PTS, RBBP8, RPP30, PPP1R16B, DHRS7B, NDUFA8,
MCTP1, SNX4, HTR3A, FGF9, SPRY2, LDB2, GNG11, SOX17, MRPS22, AASDHPPT, GVINP1, PPIC, TYR, PTGDR, SOD3, HOXA5, OLA1, CEBPD, KIF5A, MMP8, SAXO6, CCN4, MIR124-1HG, MAEA, KCNA10,
FAM171A1, HAO2, GPR6, APOBEC3F, EAF2, PPA2, NDUFS3, GIMAP4, NTAQ1, SNRPF, FMO2, GOLPH3L, RIN2, MRPL44, HBQ1, MDH1, TIAM2, TOP2A, CFAP70, CHN1, CXCL1, CAMK1, MORN1, MFF, ABHD18,
ACKR3, ANXA3, PTRH2, WNT2, RPA3, CSF2RB, TEX10, ASAH1, ATP5PO, RBM3, DUSP11, CLDN10, BICC1, RNF4, CLDN3, CHEK2, FASTKD2, MRPS31, AMOT, NDUFAF4, CEBPE, UBE2N, NSG1, CUBN, C7,
GEMIN7, PDYN, CES1P1, NIT2, GOT1, PPM1H, SPON1, CPNE1, DTYMK, HEY2
